Organism: Homo sapiens
Source: KEA3, L1000FWD kinase drug targets library
Content: genes that change under drugs that target the kinase (L1000)

Genes (414):
G0S2, HEATR1, CYP1B1, CELF2, SCD, TACC2, ANKRD10, S100A8, MSMO1, PWP1, ANO10, SPP1, RBM47, CAPZB, SPAG4, NMNAT2, PEG3, MECOM, NKTR, IDH2, NSDHL, DNASE1L1, TSR1, MAP7, DHCR24,
TBX3, CDH5, SERPINA5, FASN, MAGEA12, H4C3, AHNAK2, ZNF586, PIR, TOP1, MARCKS, MT1F, S100A1, NPIPB3, FABP5, CUTA, LIPA, GPNMB, ENO1, CD24, RGS10, DBI, QPCT, MGAM, DDC,
SERPINB5, SC5D, ZEB1, TM7SF2, ZMAT3, SPINK1, EBP, TLE1, ANXA3, KPNB1, RARA, SLC7A11, GPX1, ENPP1, ST3GAL5, NEAT1, PCBP2, DUSP4, GNPDA1, PHKA1, SPARCL1, INHBA, GSTZ1, RASSF2, NIBAN1,
ZW10, GALNT1, CSTB, CYP3A5, LEPROT, FDFT1, LDLR, CLIC4, HERC5, HLA-DQA1, GLO1, AKR1C2, CNIH4, CA2, PHLDA2, IGFBP2, TM4SF1, CLTB, ZMYND8, EPHA3, FOLR1, RHOBTB3, CHGB, TRIM29, SLC1A4,
ENC1, TFAP2A, FHL1, RPS6KA5, CD1E, NGRN, CHIC2, ENO2, SLAMF7, TRAF4, PENK, SLC2A6, APOC1, SLC38A1, OPHN1, STAR, RSL1D1, SEC14L1, PROM1, MMP12, PECR, CCL20, LRRFIP1, HSP90AB1, RPS21,
ZIC1, NEFM, NPC1, CNPY3, PRAME, CACNA1D, ELOVL6, S100A7, TTC3, NEBL, FDPS, CDC42BPA, ARL6IP5, C4BPA, SRGN, GDPD5, LAMP1, CCDC47, LTBP1, PTGS2, DKK3, ADAMTS5, SELL, IRS2, LPCAT1,
HLA-B, DNM1L, SPHK1, MYH10, SMCHD1, CBFA2T3, GPM6A, RBP4, SERPINE2, ASS1, DSP, KRT14, CTSC, EFEMP1, SRRM2, NPY, PKIA, DIAPH2, LPIN1, MGP, SQLE, COL4A2, RGS5, HOMER2, CCN2,
TMEM135, CES1, HBB, IGL, SEC22B, MSX1, RAP2A, TF, RBFOX2, SOX9, HOXA5, TFAP2C, HMGCS1, CTSZ, TGOLN2, FGFR4, TSPAN1, CD1B, GNL3L, FADS1, TNFAIP8, RAB25, MAGEA6, TPM1, PDGFD,
RARRES1, DUSP22, THBS1, KCTD12, TGFBR3, PLK2, PSME3, ATXN1, SH3BGRL, ACACA, CNR1, CYP51A1, PERP, SLC27A2, VWA1, TUBB2A, SRC, ESR1, ADD3, BCL11A, FADS2, COL4A1, NNMT, SPTAN1, ORAI2,
MT1X, MLH1, SFN, AKR1C1, PTP4A2, PLS3, SLC16A3, CEP57, NUCKS1, LIPG, ITIH5, ENTPD1, CD69, OLFML2A, KRT15, NPM1, AASDHPPT, MAGED1, CALM3, RDH11, CD9, FABP6, WNT5A, CLU, GSAP,
DHCR7, CSTA, PDGFA, PI3, ADAMDEC1, IL1RAP, GNA11, WT1, EIF4A1, COL6A3, CRK, ATP1B1, RBP1, INSIG1, RFX5, SLC4A4, GNPTAB, FTH1, MAGEA3, LSS, HMGCR, SNX7, NSG1, RHOQ, CRIP1,
TRIO, MBD4, CAPN2, ZBTB18, TCL1A, IGFBP5, M6PR, CETN2, CTSB, NTS, ALDH3B2, VTCN1, MBNL2, XK, ID1, NLGN4X, CXCL5, SLC25A1, OPTN, VWA5A, ACAT2, SPARC, LGALS3BP, KLF4, MYBPC1,
ATP5MG, HSPA8, ACKR3, GSDME, ACOT7, YWHAE, MRFAP1L1, MYO6, RGS4, ISG15, SPTBN1, ZFP36L2, PRDX2, RORA, GPX2, LTF, SPRR1A, THBS2, NOTCH3, RTN2, COL15A1, PODXL, DLK1, BTN3A2, ACTB,
DNAJC6, CFI, TRIM28, PTS, GIMAP4, PIGP, SH3BP4, ANXA13, MAGEB2, RNF43, PCYT2, TMEM97, PGD, CIAPIN1, SH3TC1, CRABP2, FOXF2, PHYH, PDIA6, PCDH7, ME1, OLFM4, TBC1D31, CAMK2N1, BEX1,
PLPP3, APOLD1, MUC5B, GBE1, SPART, PCLO, VSNL1, PURA, PAPSS2, NEFL, GNAS, RGS2, ITGBL1, PRPF4, CST6, FN1, TMPRSS2, GADD45B, ID2, PTPRC, SLC6A8, GCH1, PDS5A, CD93, ALDOC,
ASPN, VWF, DCN, KRAS, KCNK1, PTX3, TMEM45A, ACKR1, APOH, IFT74, RBMS1, TLR7, PLP1, HACD1, P2RY14, ZBTB38, RAD23B, CXCL13, CLGN, COMMD3, SPRR1B, DMAC2L, TCF4, ZFP36L1, HLA-G,
TOX3, RPL31, MEG3, IDI1, P4HA1, USP33, FERMT1, HSD17B7, RAP1GAP, NFAT5, GIMAP6, HSD17B12, GSTA4, ALDH1A3

Set: HASPIN.PRKACA CPC017 A549 24H:BRD-K27737647-300-01-4:10
